Organism: Homo sapiens
Source: Harmonizome dataset CM4AI KOLF21J CRISPRi Gene Perturbation Atlas
Set type: gene perturbation
Association: gene-gene perturbation associations by differential expression of gene A following perturbation of gene B
Measurement: gene expression by RNA-seq

Increased expression (250):
HES3, CATSPERT, RNF39, KCNA6, C1orf87, TF, GJA5, MUC1, LRRTM2, TBC1D3L, GRIN3B, PSME4, PEAR1, GATA3, LRRC36, IL33, SLA2, MINDY4B, SLC44A4, ALDH1L1, SLC28A2, MPP4, TMIGD2, C2orf80, HNF4A,
HAO2, CES3, PCDHGA9, CPQ, CSNK1D, SCUBE2, SLC6A7, NANOS3, EPS8L3, MS4A4E, COX4I2, SPINK4, OR4F17, GNLY, NYAP2, AKR7L, SLC5A1, HTR6, CD19, CD300A, RIMBP2, CYP4F12, ADAMTSL5, BHLHE40, GNAT3,
CTDP1, PHYHIPL, KCNE2, CD69, RLN1, TTLL9, CXCL1, ANKRD16, SLC4A9, PNMA5, TM4SF20, MYBPC1, AZGP1, GSTM5, APOA2, FETUB, LILRB3, MSC, RFPL3, DLX4, PCDHB14, LAT, TRAPPC3L, AANAT, ALX4,
SPEM1, HOXC13, OR2T8, POM121L2, FMO2, FMOD, BEND4, GBP4, PTH1R, SPATA31G1, SAXO5, TMEM278, PRR20G, C20orf204, UBE2L5, TEX13C, FNDC11, KASH5, EPOP, SLC2A5, TMPRSS3, RDH8, NR1I3, IDO2, FAM78A,
THPO, IRF8, IRF5, PIWIL3, ERVMER34-1, SLC22A16, PIGZ, CXCL16, DMBX1, PGC, UGT2B4, HTR3E, GATA4, PARVG, PXDC1, ALG10B, MTMR11, PLB1, CDKN2A, C1QL3, SRL, MLC1, BTNL2, BTNL8, KLRG2,
CPSF4L, OAZ3, TRADD, SRA1, TRIM55, CNTLN, APBB1IP, S100A14, POF1B, AMIGO1, POTEJ, FADS6, SUN3, PTGDS, ZMYND10, MTCL2, FCN3, DCAF12L2, DYDC1, RGSL1, SHISA8, MCCD1, STAT5B, IDI2, CYP2D6,
NMBR, TSPAN19, WNT4, LRRN4, TTC29, NPM2, LY6G6C, OR52N2, DAW1, GPR62, PRSS38, CPO, ZCCHC12, EGR2, ZFP92, RELN, KCNV1, AMH, TPPP2, LRRC3, PRPH2, GSDMA, SYTL4, FGF6, CORO6,
BMP3, MROH2A, ASCL5, LOXL4, CHTF8, PTGS1, MYO1A, SPDEF, GALR3, LEP, PODN, KRTAP5-2, DGKZ, BTBD19, RNASE6, ATOH1, TMEM215, OXER1, HTR4, SLC34A2, TMPRSS15, SLX1B, COPZ2, PADI4, ANKK1,
COL15A1, S100A5, TMSB15A, AHSG, ELP5, ULBP3, GRHL3, STRIP1, ELMO1, FITM2, DNMT3A, PGAP2, SMIM15, ZNF691, PTGES3, UBE2N, SLC30A6, MRPL4, SSR3, ZCCHC17, KIAA1328, PPIL4, KLF12, ARHGEF11, DDX18,
CIART, HACD4, UBTD2, HIGD2A, NSG1, KDM1A, PMAIP1, MAST1, LARP7, CD79B, GABRA5, APOBEC3C, RNF144A, ELK1, COX15, PDXDC1, TMEM60, SLC35E1, PC, RAC1, EPS15L1, FAM221A, CALCRL, SPOUT1, PLEKHH3

Decreased expression (113):
- PDK2 (pyruvate dehydrogenase kinase 2)
- PCDHGA8 (protocadherin gamma subfamily A, 8)
- CD44 (CD44 molecule (IN blood group))
- NODAL (nodal growth differentiation factor)
- JPH3 (junctophilin 3)
- ADGRG5 (adhesion G protein-coupled receptor G5)
- ZNF792 (zinc finger protein 792)
- APOBEC3B (apolipoprotein B mRNA editing enzyme catalytic subunit 3B)
- RGPD8 (RANBP2 like and GRIP domain containing 8)
- CDK3 (cyclin dependent kinase 3)
- ACTA2 (actin alpha 2, smooth muscle)
- CACNA1A (calcium voltage-gated channel subunit alpha1 A)
- RDH10 (retinol dehydrogenase 10)
- GPM6A (glycoprotein M6A)
- SCART1 (scavenger receptor family member expressed on T cells 1)
- APOBEC3D (apolipoprotein B mRNA editing enzyme catalytic subunit 3D)
- DAAM2 (dishevelled associated activator of morphogenesis 2)
- TMEM54 (transmembrane protein 54)
- MBNL2 (muscleblind like splicing regulator 2)
- FAM124B (family with sequence similarity 124 member B)
- MIPEP (mitochondrial intermediate peptidase)
- DRC11 (dynein regulatory complex subunit 11)
- TM4SF18 (transmembrane 4 L six family member 18)
- TSLIG3A (tRNA splicing ligase complex subunit 3A)
- LEAP2 (liver enriched antimicrobial peptide 2)
- PNMA8B (PNMA family member 8B)
- TMEM238L (transmembrane protein 238 like)
- TMEM272 (transmembrane protein 272)
- TFF3 (trefoil factor 3)
- SPOCD1 (SPOC domain containing 1)
- CIMAP3 (ciliary microtubule associated protein 3)
- CCDC38 (coiled-coil domain containing 38)
- LSMEM1 (leucine rich single-pass membrane protein 1)
- IKZF3 (IKAROS family zinc finger 3)
- PRR22 (proline rich 22)
- NR4A2 (nuclear receptor subfamily 4 group A member 2)
- SPDYE17 (speedy/RINGO cell cycle regulator family member E17)
- TERB1 (telomere repeat binding bouquet formation protein 1)
- PDZD7 (PDZ domain containing 7)
- FOXN4 (forkhead box N4)
- MGAM (maltase-glucoamylase)
- AKR1D1 (aldo-keto reductase family 1 member D1)
- MAN2C1 (mannosidase alpha class 2C member 1)
- BIK (BCL2 interacting killer)
- IRF7 (interferon regulatory factor 7)
- TAS2R30 (taste 2 receptor member 30)
- KY (kyphoscoliosis peptidase)
- HMGCLL1 (3-hydroxy-3-methylglutaryl-CoA lyase like 1)
- DNAI3 (dynein axonemal intermediate chain 3)
- BLOC1S3 (biogenesis of lysosomal organelles complex 1 subunit 3)
- TPH1 (tryptophan hydroxylase 1)
- SYTL3 (synaptotagmin like 3)
- FER (FER tyrosine kinase)
- TTLL11 (tubulin tyrosine ligase like 11)
- IGFBP7 (insulin like growth factor binding protein 7)
- EEF1A2 (eukaryotic translation elongation factor 1 alpha 2)
- TP63 (tumor protein p63)
- TAPBPL (TAP binding protein like)
- CEL (carboxyl ester lipase)
- SERPINI2 (serpin family I member 2)
- GFY (golgi associated olfactory signaling regulator)
- ADAMTS10 (ADAM metallopeptidase with thrombospondin type 1 motif 10)
- ICAM4 (intercellular adhesion molecule 4 (Landsteiner-Wiener blood group))
- ALOX12B (arachidonate 12-lipoxygenase, 12R type)
- CBR3 (carbonyl reductase 3)
- SAMSN1 (SAM domain, SH3 domain and nuclear localization signals 1)
- TRAM1L1 (translocation associated membrane protein 1 like 1)
- UNC119 (unc-119 lipid binding chaperone)
- DNAJB5 (DnaJ heat shock protein family (Hsp40) member B5)
- ELAVL2 (ELAV like RNA binding protein 2)
- CARMIL1 (capping protein regulator and myosin 1 linker 1)
- BICDL1 (BICD family like cargo adaptor 1)
- AK2 (adenylate kinase 2)
- ZFP14 (ZFP14 zinc finger protein)
- TRMT61B (tRNA methyltransferase 61B)
- PAK1IP1 (PAK1 interacting protein 1)
- DDX39A (DExD-box helicase 39A)
- FBXO8 (F-box protein 8)
- TATDN2 (TatD DNase domain containing 2)
- HNRNPC (heterogeneous nuclear ribonucleoprotein C)
- WDR19 (WD repeat domain 19)
- NPL (N-acetylneuraminate pyruvate lyase)
- ZNF517 (zinc finger protein 517)
- TTC39A (tetratricopeptide repeat domain 39A)
- TBC1D19 (TBC1 domain family member 19)
- LRIF1 (ligand dependent nuclear receptor interacting factor 1)
- C17orf75 (chromosome 17 open reading frame 75)
- GSTM3 (glutathione S-transferase mu 3)
- SLC7A2 (solute carrier family 7 member 2)
- BRIP1 (BRCA1 interacting DNA helicase 1)
- CYB5R1 (cytochrome b5 reductase 1)
- CDC25B (cell division cycle 25B)
- CDC42EP3 (CDC42 effector protein 3)
- PPM1D (protein phosphatase, Mg2+/Mn2+ dependent 1D)
- MBP (myelin basic protein)
- ZSCAN29 (zinc finger and SCAN domain containing 29)
- AHDC1 (AT-hook DNA binding motif containing 1)
- SRRM4 (serine/arginine repetitive matrix 4)
- MDC1 (mediator of DNA damage checkpoint 1)
- VPS37B (VPS37B subunit of ESCRT-I)
- CEP85 (centrosomal protein 85)
- ZMIZ1 (zinc finger MIZ-type containing 1)
- KSR2 (kinase suppressor of ras 2)
- PYY (peptide YY)
- CFAP221 (cilia and flagella associated protein 221)
- COMT (catechol-O-methyltransferase)
- ZHX2 (zinc fingers and homeoboxes 2)
- EOGT (EGF domain specific O-linked N-acetylglucosamine transferase)
- ABCB9 (ATP binding cassette subfamily B member 9)
- KLK10 (kallikrein related peptidase 10)
- IFT20 (intraflagellar transport 20)
- IMPDH2 (inosine monophosphate dehydrogenase 2)
- ELP2 (elongator acetyltransferase complex subunit 2)

Set: PCDHB11
protocadherin beta 11. This gene is a member of the protocadherin beta gene cluster, one of three related gene clusters tandemly linked on chromosome five. The gene clusters demonstrate an unusual genomic organization similar to that of B-cell and T-cell receptor gene clusters. The beta cluster contains 16 genes and 3 pseudogenes, each encoding 6 extracellular cadherin domains and a cytoplasmic tail that deviates from others in the cadherin superfamily. The extracellular domains interact in a homophilic manner to specify differential cell-cell connections. Unlike the alpha and gamma clusters, the transcripts from these genes are made up of only one large exon, not sharing common 3' exons as expected. These neural cadherin-like cell adhesion proteins are integral plasma membrane proteins. Their specific functions are unknown but they most likely play a critical role in the establishment and function of specific cell-cell neural connections. [provided by RefSeq, Jul 2008] (NCBI Entrez Gene Database, 56125)
